CPC014 MCF7 6H-ei-273-10.0
Homo sapiens, Enrichr library LINCS L1000 Chem Pert

Set type: genes differentially expressed after treatment with a drug or compound
Resource: https://clue.io/

Up-regulated or higher (11):
- ALDH3B1 (aldehyde dehydrogenase 3 family member B1)
- ARHGAP28 (Rho GTPase activating protein 28)
- BTBD7 (BTB domain containing 7)
- CCHCR1 (coiled-coil alpha-helical rod protein 1)
- DCUN1D4 (defective in cullin neddylation 1 domain containing 4)
- EPHA3 (EPH receptor A3)
- ESR1 (estrogen receptor 1)
- NISCH (nischarin)
- NPRL3 (NPR3 like, GATOR1 complex subunit)
- NRSN2 (neurensin 2)
- RASGRF1 (Ras protein specific guanine nucleotide releasing factor 1)

Down-regulated or lower (15):
ACKR4, GAR1, GOLGB1, GRB10, HDC, ID4, ITGA6, L1CAM, MFNG, MYLK, PCLAF, PFKL, TALDO1, TANC2, XPNPEP2
